CRCGN014_HEPG2_3H:B09
Homo sapiens, Harmonizome dataset Carcinogenome Chemical Perturbation Carcinogenicity Signatures

3-chloro-p-toluidine 40.4 um perturbation at 3 h in HEPG2 (Carcinogenome)

Set type: small molecule perturbation
Association: gene-small molecule perturbation associations by differential expression of gene following small molecule perturbation
Measurement: gene expression by L1000 assay

Increased expression (23):
- CGRRF1 (cell growth regulator with ring finger domain 1)
- TREM1 (triggering receptor expressed on myeloid cells 1)
- CCL2 (C-C motif chemokine ligand 2)
- ANO1 (anoctamin 1)
- GSTZ1 (glutathione S-transferase zeta 1)
- NUDT9 (nudix hydrolase 9)
- JADE2 (jade family PHD finger 2)
- ATP11B (ATPase phospholipid transporting 11B (putative))
- NPDC1 (neural proliferation, differentiation and control 1)
- ZBTB18 (zinc finger and BTB domain containing 18)
- GRB10 (growth factor receptor bound protein 10)
- HERC6 (HECT and RLD domain containing E3 ubiquitin protein ligase family member 6)
- HPRT1 (hypoxanthine phosphoribosyltransferase 1)
- CDK19 (cyclin dependent kinase 19)
- EPHA3 (EPH receptor A3)
- AMDHD2 (amidohydrolase domain containing 2)
- TIPRL (TOR signaling pathway regulator)
- WBP1L (WW domain binding protein 1 like)
- MYLK (myosin light chain kinase)
- HACD2 (3-hydroxyacyl-CoA dehydratase 2)
- NR1H2 (nuclear receptor subfamily 1 group H member 2)
- WDTC1 (WD and tetratricopeptide repeats 1)
- FLVCR2 (FLVCR choline and putative heme transporter 2)

Decreased expression (31):
LDHD DNM1L OXA1L CD320 ABL1 KDM3A LAP3 CCNB2 ACAA1 NT5DC2 PECR GRWD1 DHRS7 PCNA YARS2 IDH1 IARS2 PTCD3 EIF5 EXOC1 RBM28 H2AJ TXNDC9 GAK DRAP1
FABP5 ZNF586 TRIB3 FIS1 C2CD5 PSMD10
